Organism: Rattus norvegicus
Source: Enrichr library DrugMatrix
Set type: genes differentially expressed in rat or human cells and tissues after a compound
Resource: https://ntp.niehs.nih.gov/drugmatrix/

Up-regulated or higher (263):
A2m Aatf Abcc2 Abcf1 Abhd2 Acaa2 Acly Acox1 Acsl1 Acsl3 Acsl4 Acta1 Acy1 Adh1c Adi1 Adprs Akr1b15 Alb Anpep Ap1ar Apoe Araf Arfrp1 Arih1 Arl8b
Asah1 Asns Tat Atf3 Atg101 Atp6ap2 Atp6v0b Atp6v1a Atp6v1c1 Atp6v1f Bax Bckdhb Bri3 Bsg Bzw1 C1qbp Cad Canx Casp4 Casp7 Cc2d1b Ccng1 Cd44 Cd63 Chac1
Chchd4 Cisd1 Cisd3 Cnn2 Commd6 Comtd1 Cox5a Creld2 Cstb Cth Ctsd Ctsl Cyb5b Ddx1 Degs1 Dennd5a Dnaja2 Dnajb9 Dnajc3 Dnase2b Dohh Dot1l Dpm2 Dsp Dynll2
Eif2s1 Eif2s2 Eif3g Eif4ebp1 Epcam Etf1 Fads1 Fads3 Fasn Fbxo6 Fbxw11 Fermt2 Fkbp1a Flna Fosl1 Fth1 Gadd45a Gars1 Gdi2 Gipc2 Glod5 Golga4 Gpnmb Grn Gspt1
Gstp1 Gtpbp2 Hadhb Hcfc1r1 Herpud1 Hip1r Hmga2 Hmox1 Hnrnpf Hprt1 Hsd3b7 Hspa5 Hspb8 Ifrd1 Ipo4 Jtb Kcna2 Klf4 Kpna3 Lamtor1 Lars1 Ldha Ldlr Lgals3 Litaf
Lsm14a Maml3 Manba Manf Map2k1 Mapk6 Mbd3 Me1 Mgat4b Mgmt Mrpl9 Mrps18b Mrps7 Mrto4 Msmo1 Mthfd2 Mtor Naxd Neu1 Nme6 Npc2 Npm1 Nrbp1 Nsun2 Ntmt1
Odc1 Osbp Oser1 P2ry2 Pacc1 Pdcd2 Pdia4 Pdrg1 Pef1 Pelo Phlda3 Pitpnb Plekhb2 Plin3 Plpp5 Pmm2 Pmvk Pnpla2 Pole4 Polr3e Popdc2 Ppa1 Ppm1a Ppp1r15a Ppp2ca
Prps1 Psat1 Psme3 Psph Rab11a Rab11fip5 Ran Rbpms2 RGD1563521 RGD1565157 Rheb Rnf10 Rnh1 Rnps1 Rpl10a Rpl12 Rpl23 Rps17 Rps3a Rps6 Rpsa Sars1 Scamp4 Sdf2l1 Sdf4
Sec22b Secisbp2l Sephs2 Shmt2 Sigmar1 Skap2 Slc20a1 Slc3a2 Slc6a9 Slc7a5 Smad5 Smim14 Sms Srm Srxn1 Ssr2 Stbd1 Stk10 Tagln Taldo1 Tars1 Tatdn2 Tcp1 Tecpr1 Tmbim6
Tmem134 Tmem147 Tmem254 Tmem256 Tmem41a Tnfrsf12a Tpm4 Trir Trnt1 Tsku Ttc1 Txndc12 Uap1l1 Ube2b Ube2f Ube2j1 Ubl4a Ubqln1 Ugdh Uso1 Vac14 Vapb Vdac2 Vps29 Wars1
Washc5 Wbp2 Wdfy1 Wdr12 Wdr5 Xpo1 Yae1 Yars1 Ybx1 Ybx3 Ywhag Zfp36l2 Zfp598

Down-regulated or lower (337):
Arhgap8, Hnrnpk, Psmc2, Psmd2, Psme2, Lcn2, Ldhal1, Mfge8, Id3, Pyroxd2, Itm2c, Sorbs2, Babam2, Cpne3, Atp5mf, Ccl2, Bcap31, Maob, Nedd8, Adtrp, Cldn3, Khk, RT1-Da, Plbd2, Sod2,
Cd302, Mpnd, C3, Serpina10, Mif, Tagln2, Gstt3, Mrpl42, Tceal9, Pgam1, Atp5f1d, Sult1a1, Rbbp7, Bex3, Rnase4, Hspa8, Cyp3a18, C9, Gsta2, Hsd17b6, Rnls, Apoa1, Hp, Clu, Zfp36l1,
Ndufb8, Tspan3, Pbld1, Ptpn21, Snw1, Adora3, Lsr, LOC120101643, Jun, Plat, Mxd4, Rbis, Glul, Cxxc5, Myadm, Urod, Irf7, Pkdcc, Tm4sf4, Cdipt, Dync1li2, Ube2r2, Uqcrh, Auh, Tmem176a,
Wfdc2, Bnip3l, C4bpb, Nedd4, Vkorc1, Tsc22d1, Hmgn1, Cxcl16, Sdhb, Rab17, Stmn1, Cfl1, Ctnnal1, Tmem205, Rps15, Mal2, Selenof, S100a16, Tmed10, Hsbp1, Cav1, Mrfap1, Smpd1, Depp1, Nme3,
Cyp2c22, Cd74, F5, Cxcl1, Slc22a18, Tgoln2, Rbp1, Cyp2e1, Gypc, Asgr1, Nrep, Apoc1, Uqcrc2, Mrps33, Btf3, Ddx6, Fetub, Gamt, Pcbp1, Ndufb5, Avpr1a, Pon2, Havcr1, Pnrc1, UGT1A6,
Ak3, Ptgr1, Selenow, Fam162a, Tpt1, Tubb5, Calm3, Bkgd, Son, Nipsnap3a, Echdc2, Aldh3a2, Anp32e, Serping1, Mtarc2, Prelid1, Park7, Akr1a1, Slc40a1, Tomm22, Sox4, Tmem50a, Rnf130, Ndufb7, Rnf128,
Dhrs1, Wdr1, Akt1, C2, Txn1, Macroh2a1, Ubl3, Prr13, Psmb3, C13h1orf115, Pdia3, Churc1, Gc, Stmp1, Ethe1, Azgp1, Swi5, Calm2, Eci3, Rarres2, Anp32a, LOC100125365, Dnpep, Akr7a3, Rpl39,
Emc10, Osgin1, Slc4a4, Tmem223, Cd276, Ttyh3, Agrn, F10, C4bpa, Gnb1, Carhsp1, Tln1, Esd, Dusp3, Mpc1, Copz1, Atp5mc2, Pah, Dynll1, Anapc5, Tbca, Cyp2c6, RGD1564906, Mst1, Cp,
Pnp, Ube2l6, Gclc, Fgb, Arl6ip5, Rhoc, Cxcl9, Ang, Cnp, Atp5pb, Ccl6, Slc22a1, Marcksl1, Tubb4b, Alcam, Gda, Tst, Ndufa3, Stradb, Pecr, Sod1, Vtn, Cpb2, Txndc15, Mgst1,
Snx3, Ostf1, Sparc, Fabp1, Ca3, Rps8, Enpp3, Dync1i2, Orm1, Cryab, Gbe1, Stap2, Snrpel1, Cyb5a, Net1, Ugp2, Wdr83os, Nfe2l2, Ywhah, Ppp2cb, Psme1, Psmb9, LOC100910973, Sptbn1, Atp5f1a,
Hmgn3, Id2, Pdlim1, Psmb7, Etnk1, Hrg, Rps19, Arl6, Plaat3, Vps9d1, Vmp1, Psmb10, Lhpp, Ephx1, Lrpap1, Plcg1, Cxcl11, Reln, Upb1, Hnrnpm, Selenop, Srrm2, Cyp26b1, Dio3, Fmo5,
Stt3b, Cavin3, Ndufa5, Micos10, Tmed9, Alad, Psmc1, Lcat, Tmem183a, Dynlt3, Ccni, Tgm2, Acta2, Tsen34, Urah, Cyp1a2, Itih3, Xpc, Srd5a1, Atp5f1c, Cd1d1, Pgap6, Rrp7a, Ugt2b15, Ninj1,
Lurap1l, Slc16a3, Spp2, Sh3bgr, Cpn1, Prdx1, Serpinb9, Cops9, Hspe1, Tram1, Klf6, Mrpl18, Apoa2, Apcs, Gstm1, Gsta3, Serpina3n, Xpo7, HSD3B, LOC685548, Proc, Cideb, Cops6, Naxe, Trak2, Palm2akap2,
Pigr, Cdh1, Cr1l, Zfand6, Selenbp1, Rpl6, Ppfibp1, Ilk, Dpagt1, Lamp1, Arf4

Gene list: Rabeprazole-333 uM in DMSO-Rat-Primary rat hepatocytes-1d
